Gene list: Runx1 KO mouse GSE2592 sample 277
Species: Mus musculus
Database: Enrichr library Gene Perturbations from GEO
Study: GSE2592
Set type: genes differentially expressed after knockdown, knockout, mutation or overexpression of the named gene
Resource: http://www.ncbi.nlm.nih.gov/geo/

Up-regulated or higher (311):
Ldha, Dab2, Srp9, Capza2, Hmga1b, Dctpp1, Zranb2, Arl1, Armcx2, Gm6788, Actc1, Ywhaq, Grsf1, Fth1, Ttr, Tspan13, G3bp2, Vps26a, Nono, Dynll1, Apoa2, Rps27a, Lbr, Rbm7, Psmd14,
Cbx3, Fau, Spin2c, Uqcc6, Rpl10, Prdx1, Bex4, Rbm3, Bccip, Ndufv2, Gsta4, Rap1b, Cks2, Cycs, Ssr3, Uba2, Apoa4, Tpt1, 1810009A15Rik, Atp5f1b, Eef1b2, Sar1b, Rdx, Rpl27, Rab7,
Rnf7, Selenop, Eno1b, Rpl39, Apoa1, Ube2e1, Ppa1, Rps2, Ctps1, Fnbp1l, Snrpg, Pcbd1, 1110059E24Rik, Hmgn1, Laptm4b, Ppia, Pomp, Srsf7, Spcs3, Eif3e, Chchd2, H2az1, Higd2a, Msantd4, Rpl38,
Hnrnpm, Manf, Lsm8, Bex3, Rps27l, Igfbp4, Paip2, Cnbp, Ap3s1, Lap3, Gm11847, Atp5f1a, Gm8203, Pmp22, Snu13, Rps12, Gnai3, Ctnnb1, Cdk2ap1, Ifitm1, Vbp1, Cse1l, Ppp1cc, Smim15, Taf13,
Ccnb1, GM19420, Ndufs1, Sumo2, Ezh2, Rbp4, Rplp1, Apoc2, LOC100503721, Pdha1, GM19558, Pcna, Srsf5, Npl, Pgrmc1, GM3601, Nedd4, Rpl31-ps17, Hmgb3, Grb10, Gpc3, Rps6ka6, Phf5a, Rps23, Abcg2,
Ca4, Nup37, Paics, 2610528J11Rik, Rpl22l1, Rpl22, Cops2, Dpy30, Ran, Morf4l2, Srp54a, Gcsh, Hoxa1, Dstn, Tspan6, Psma3, Srsf6, Tdh, Cdk1, Clns1a, Naca, Cyp26a1, Rpl15, Nae1, Stx7,
Hint1, Slc25a3, Amot, Lin28a, Sptssa, Golga7, Eif5a, Selenoh, Erh, Nap1l1, Dek, Gja1, Cd24a, Arl6ip1, Gm8225, Hnrnpc, Apex1, Pdzk1, Hnrnpa3, Hadh, Hspd1, Eef1e1, Vdac3, Emb, Gar1,
Fgg, Tbca, Ufc1, Hnrnpll, Srsf1, Rpl31, Bnip3, Immp1l, Slc7a9, Oat, Serp1, Kars1, Snhg8, Morf4l1-ps1, Tcp1, LOC100048552, Vps35, Rtraf, Calm2, Anp32e, Rbbp4, Eef1a1, Sgk1, Spink1, Rps11,
Gm10335, Slc16a1, Fen1, Gm16374, Slc13a4, Snrpe, Ctsh, Ndfip1, Mettl9, Hmgn2-ps1, Ugdh, F2r, Mrps18c, Rpl7a, Rpl31-ps12, Cks1b, Stmn1, Matr3, Mest, Hnrnph3, Spcs2, H3f3b, Polr2c, Apoe, Ctsc,
Cubn, Pgk1, Pkm, Tomm20, Rtca, Aldh1a2, Hmgb1, Sec11a, Bhlhb9, Gldc, Arl2bp, ADSS, Slc2a3, H3f5, Gapdh, H3f3a, Lsm3, Crabp2, Apom, Csde1, Npm1, Ccna2, Atp5f1c, Psmb6, Exosc9,
Rps3, Dnajc8, LOC100504949, Ahcy, Tra2b, Park7, Gdi2, Magoh, Atp5mc3, Sinhcaf, Txndc17, Tceal8, Blmh, Gm13430, Tmem165, Cmpk1, Id3, Ubb-ps, Tuba1b, Eif4g2, Gm12191, Dhx15, Arcn1, Pclaf, Gm12481,
Psma2, Slc2a2, Ivns1abp, Ptch1, Gm7334, Slc25a5, Hnrnpa0, Cbfb, Ptma, Prmt1, Cyb5a, Psmd2, Rpl6, Fcf1, Romo1, Kpna2, Rps17, Eif1ax, Clic6, Chordc1, Dnajc7, Gm2710, Dnaja1, Greb1l, Sumo1,
Tomm5, Fkbp3, Ywhae, Mcm7, Oaz1-ps, H4c3, Cdk4, Bzw1, Rps4x, Slc39a8, RAB1

Down-regulated or lower (289):
Ero1a, Rrbp1, Hoxc8, Phf10, Cyc1, Snrnp200, Serpinb9g, Nhp2, Magea9, Meg3, Phlda2, Dis3, Alad, Plin2, Prl3d2, Gjb3, 1110038B12Rik, Cox4i1, Ccar1, Ubc, Pdap1, Pfn1, Rpl28, Ndufb10, Lama1,
Scarb1, Utp20, Cald1, Cdt1, Vcp, Rpl26, Rpl36, BC094435, Pabpn1, Trap1a, Anp32b, Adm, Rps4l, Aldoa, Mpzl1, Rps10, Zc3h11a, Ankrd11, Tubb6, Uba52, Kcnk6, Supt5, Rpl13, Hsp90b1, Ubxn1,
Ipo4, Acadvl, Nisch, T, Dvl1, Eif3d, Ndufv1, Srm, Gnl2, Tgm2, Pold1, Mars1, AI506816, Ada, Rrp15, Pitrm1, Hars1, Psmb5, Ndufs2, Nudc, LOC100503055, Smarca4, Tex19.1, Ssrp1, Ppib,
Fdx1, Krt8, 2410006H16Rik, Rpn1, Plac8, Anxa2, Creld2, Procr, Hmgn5, Mrfap1, Sin3b, S100a6, Samm50, Ceacam9, Smc4, Brd4, Ptgr1, Tsr1, Eprs1, Rhox6, Atad3a, Smc1a, Srrt, Rps25, Nans,
Actg1, Klhl22, Rplp2, Krt7, Ndufa13, Eif3i, Gjb5, Tpi1, Atp5f1d, Ier3, Upf3a, Nolc1, Dctn1, Prl3d1, Hba-x, Tmbim1, Prrc2c, Pdcd11, Tbrg1, Hbb-bh1, Sptan1, Kdm6b, Ints5, Pgd, Chchd10,
Nop56, Trim25, Idh3g, Urod, Ctsd, Fos, Hmbs, Cox6a1, Elovl5, Elob, Tfap2c, Lamp1, Prl4a1, Galk1, Serpinb6b, Hnrnpu, Malat1, Col4a1, Plac1, Zc3h18, Chd4, Dusp9, Slc2a1, Rpl19, Snrpd2,
Hoxb5os, Mid1, Tkt, Ppan, Esam, Hsp90ab1, Mt2, Supt16, Drosha, Rpl36al, Mettl3, Ralbp1, Hnrnpul1, Errfi1, Rpl21, Cpsf3, Ndrg1, Myadm, Pabpc4, Psap, Anxa5, Rpl14-ps1, Ampd2, 6820431F20Rik, Wnk1,
Eif4ebp1, Cdkn1c, Rhox9, Cct7, Eif3a, Rps19, Larp1, Serpinb9h, Hbb-y, Asns, Gpatch4, Upp1, Plet1, Basp1, Phrf1, Rpl17-ps10, Larp4b, Adgrf5, Rhox5, Usp10, Gm4076, Ckb, Erdr1x, Tpm2, Apob,
Sbds, Glrx5, Igf2bp2, Polr2b, Fat1, Mybbp1a, Sap30l, Ahsp, Rps15, Sars1, Pacsin2, Prl7a1, Hba-a2, Cs, Eif3f, Ndufs7, Ppid, Eif3c, BC023969, Impdh2, Ca2, Mthfd2, Tfpi, Piezo1, Srrm2,
Dus1l, Adcy7, Krt19, Ldoc1, Brd2, Prl2c3, Edf1, Gsn, Hsph1, Krt18, Hspb1, Lgals1, Pprc1, Sptbn1, Dsp, Lgals3, Xist, Tpr, Aprt, Rbms1, Hsd3b6, Gpi1, Lyar, Mki67, Vasp,
Snx17, Ssb, Srrm1, Sdc1, Zfp667, Mageb16, Ndufv3, Noct, Dnmt1, Rps27rt, Rpl37a, Prpf6, Pfdn6, Wdr6, Sf3a2, Col4a2, Hk2, Mtres1, Man2c1, Lamb1, Sbsn, Bptf, E2f7, Elovl1, Fhip2b,
Cdk11b, Elp2, Mdh2, Eef1g, Cd9, Sct, Tinagl1, Gtf2f1, Sfmbt2, 9630010G10Rik, Tpm4, Macroh2a1, Cct5, Prl2a1
